# ST-056792

Organism: Homo sapiens
Source: Harmonizome dataset LINCS L1000 CMAP Chemical Perturbation Consensus Signatures
Set type: small molecule perturbation
Association: gene-small molecule associations by differential expression of gene following small molecule perturbation
Measurement: gene expression by L1000 assay

Increased expression (2):
HMOX1, HSPA1A
